Silenced gene: NAGLU
Species: Homo sapiens
Database: CM4AI KOLF21J CRISPRi Gene Perturbation Atlas, Harmonizome

Up-regulated genes (235):
ACER1, ADAMTSL5, AQP10, AQP6, ARL6IP4, BARX1, BDNF, BLMH, BMP3, BSX, BTC, C1QL2, C1QTNF9, C5AR2, C7orf33, CABP4, CCDC148, CCDC78, CCNL1, CD244, CDRT15L2, CER1, CFAP141, CFAP97D2, CHORDC1,
CIMIP6, CISD3, CLEC18B, CLEC9A, CMPK2, CMSS1, COX5B, COX7B2, CRH, CSTA, CTRC, CXorf58, DCAF4L1, DDX52, DENND2B, DIPK1C, DMAC1, DNM1L, DPYS, DSG1, DYNC2I1, ECM1, EDDM3B, EIF4A3, ENO1,
ERVW-1, FAM186A, FAM221B, FAM90A1, FAU, FGF6, FKBP1A, FLVCR2, FSCN3, GAGE10, GDF9, GINS2, GJA10, GJB3, GLYAT, GMCL2, GOLGA8R, GP1BB, GPRC5A, GPRC5D, GSTM5, GZMM, H3C14, HBE1, HCRT,
HEPN1, HHATL, HIF1A, HIGD2A, HKDC1, HP, HPGDS, HPS3, HRH4, HYAL1, IARS2, IBSP, IL17B, IL1A, IMPG1, IRAG2, ISLR2, ITIH2, JAG1, KAT8, KCNA1, KCNJ11, KCNT1, KLHL33, LBP,
LHX2, LIX1, LMCD1, LOC124903233, LPAR5, LST1, LVRN, LY6G6C, LY6G6D, LY86, MAMLD1, MAP3K7CL, MAPK11, MB, MBD2, MEPCE, MIP, MMP10, MPL, MYF6, MYL4, NANP, NET1, NHLRC4, NIBAN3,
NME3, NR1I3, NT5M, NUGGC, NXPE2, OLAH, OR2T8, OR56A3, OR7C1, OR9Q1, OSR2, OSTN, OVCH1, P2RX1, P2RY8, PARP3, PCDHA11, PCDHGB3, PDCD5, PDE1C, PF4V1, PFDN5, PGRMC2, PKHD1L1, PKP1,
PLA1A, PLK3, PLPP2, PNLIP, POLH, POMGNT2, PPCS, PPP1R3A, PRIMPOL, PRRT4, PSMA6, PSMA7, PXDC1, RAC1, RALY, RANBP1, RBM8A, RBP4, RD3, REXO2, RFC1, RFC4, RGS21, RHOV, RIPK2,
RNF166, RNF41, ROPN1L, RPE, RPL10A, RPL13A, RPS10, RPS19, RPS26, RTP4, SAA2, SAXO5, SCGB3A1, SCRT2, SELPLG, SENP2, SIGLECL1, SLC22A7, SLC26A4, SLC36A3, SLC39A5, SLC49A4, SLC6A4, SLURP2, SNRPD3,
SOSTDC1, SPEF1, SSTR5, STAB1, STARD6, SV2C, SYTL3, SYTL5, TAS2R13, TBX10, TCEAL4, TDO2, TESPA1, TGM1, TIPE2, TMEM184A, TOMM22, TPX2, TRIM14, TRPV6, TSSK1B, TUBA1B, TXNDC8, UBE2L5, UCN,
UTS2, VSTM2A, WFDC9, WT1, ZAP70, ZDHHC5, ZNF100, ZNF184, ZNF398, ZNF804B
